Set: estradiol homo sapiens gpl570 gse5102 chdir
Species: Homo sapiens
Database: Enrichr library Drug Perturbations from GEO 2014
Study: GSE5102
Set type: genes differentially expressed after treatment with a drug or compound
Resource: http://www.ncbi.nlm.nih.gov/geo/

Up-regulated or higher (2299):
ELAVL2, ANKRD11, TIMM21, MND1, TSLIG1, RAD21, PSMB6, TFCP2L1, KHSRP, RPL28, GPN1, GDI2, NMT1, SLC25A16, FARSB, RPS3A, SS18, MAF1, RPL7A, NDUFB4, BRI3BP, SUCLA2, MLST8, ACD, CBX5,
KDM5A, XPO5, STIL, SLC39A11, LYN, CCNB2, MTFR2, MT1H, RPL37A, SLC35A4, CAB39, SNAPC3, THAP12, SLC25A37, SERINC3, STRA13, TNFRSF10B, KAT8, MFN2, ATP5MJ, EME1, SLC39A6, CBX2, LONP1, RPS2,
HSPA4, TPX2, SLC7A6, HS3ST3A1, SLC25A24, NOC3L, TFB2M, H2-M10.5, CD320, STX16, USP7, RANGRF, CKAP2, NOL7, POLE3, GNB4, LAS1L, SRRM1, MATR3, ST3GAL3, RPS21, HMBS, GPSM2, CDC25C, HP1BP3,
UIMC1, H3-3B, WDTC1, EIF2S2, SH3KBP1, PRPS1, SDHB, DNAJA2, HOMER1, MRPS15, NBPF10, MRPL33, SLC16A1, GSPT1, NOPCHAP1, ESD, CARHSP1, LOC100127983, MCM6, BYSL, RPS14P3, NSMAF, RPL12, RPL23, CSDE1,
PMS2P1, DENR, ANKHD1-EIF4EBP3, TIMM13, PIGW, PNKD, SHROOM3, CYP51A1P2, MT2A, RPL23A, ATP6V1B2, DHX33, TUBGCP4, ETV4, DNAJC19, GGH, MAZ, CS, SNRPG, LRP4, EPB41L4B, SHMT1, ICE1, NAA15, SERINC5,
JTB, NDUFAB1, LOC388344, BLMH, BLVRB, SMIM12, UBE2K, GGA2, RP3-377H14.5, S100A7, DUSP6, MRPL47, PSMC6, TIMM10, EIF2A, SORBS3, MRPS21, SPHK1, BARD1, ALG5, RPS15, PARP2, RUNDC3A, APPL1, DCTPP1,
HSPA8, DHFR, ZYX, MGAT4B, PMPCB, MAPRE1, MBP, ALDOA, TELO2, ETS1, MAP7D1, NADK, RNF130, CHCHD3, SUCLG1, RPL11, PLCXD3, RUVBL2, GPS2, PCGF5, AHR, USP1, SELENOK, PSMC1, LOC100506057,
SEH1L, WAC, BIRC3, LARP1, CENPV, VAPA, PDCD5, PSMG2, UMPS, PSMA6, SMARCC1, APIP, NDUFAF2, CSNK1G2, EIF3K, HMGA1, CIP2A, POLR1G, MICOS10, MAT2A, MYO1C, NFKB2, CTBP2, CPT1A, PRKXP1,
MT1F, GATAD2A, AXIN1, EIF2AK1, GLOD4, SRPRB, LMNB2, IL37, SERHL2, RPL7, PDCD2, TRIM7, XKR8, CHRAC1, YIF1B, NUP205, RACGAP1, APOO, CDK13, CIT, MRPS2, DONSON, TFAP2A, POLR2J2, BRIX1,
ITPRIPL2, WDR82, SPDL1, YARS1, FHOD1, BRIP1, EDN1, PAM16, CELF4, PPRC1, SLC3A2, MBNL1, MT-CO2, PHF19, NDC1, SHQ1, PLEKHG4, NUFIP1, TRIM8, DDX46, E2F4, BRD4, CXCL8, CANX, ARHGAP35,
IL6ST, GNB2, CCDC152, SNUPN, TIMELESS, PRORP, EFNB2, CDCA7, TPP2, AIMP2, TXNDC5, PPM1G, AIFM2, RPF2, CASC3, CFDP1, FXR2, ZCCHC17, FAM171A1, BCCIP, TBL1XR1, PIMREG, NMB, TSC22D1, CBR3,
NUP62, SNRNP40, WASF2, SKA3, MRPS24, TOMM34, CDKN2C, SUN1, HSPA14, HLTF, SF3B1, SNHG16, RXYLT1, SUPT16H, POLR3E, FBL, SF3B3, UHRF1, ESPL1, ZNF146, MRPL32, NEU1, FKBP8, DESI2, DCN,
ARMC6, RPLP0-LIKE, CDC6, TBCA, TCOF1, METAP2, TENT4A, RER1, USP39, WSB1, NSD3, DCAF7, ABCD3, IMPA2, MAGEF1, PTP4A2, RBM23, GTF3A, SRP68, ANGPTL4, AIF1L, FBXL21P, GDPD3, NOL11, TNFRSF12A,
FKBP5, MRPL19, CEBPB, KCMF1, GRB2, GHDC, MCM2, SMARCD2, PSMA5, XPO7, SFXN4, LOC441259, TENT2, USB1, ZFAND2A, PSMD14, RAB5IF, USP13, FXR1, DCAF16, EIF2S1, CEBPZ, FBF1, ASF1B, BAZ1A,
TRAP1, NAB1, DTYMK, TASOR, ATP6V1A, CDCA4, TOMM70, SERBP1, PDHA1, CYLD, EYA3, HK2, TAF11, EIF6, MAX, WDR74, SREK1IP1, MCUR1, PGRMC1, RPL13A, CDC5L, CHMP4B, WEE1, CFLAR, RPA1,
ARL6IP6, TTC27, TMEM203, TREML4, NCOR1, HMGB1, HADHB, MT1HL1, TTLL12, TICRR, CLPP, CXCL2, BCLAF1, DEPDC1, TOMM7, DAB1, RBM28, DPP9, PCID2, ASB13, EIF4EBP1, SRP72, SLC29A1, CCZ1B, AKR1B10,
RPL13AP5, SLC39A14, ARID1A, CLIC5, PITRM1, CSNK1A1, CD40, SLC25A39, KIAA2013, RANBP1, AMZ2, NR2C2AP, RCC2, CAD, BORA, CTNNAL1, TMEM70, MLXIP, RPP30, HSD17B4, CPNE2, SPSB3, R3HCC1, DCP2, PRIM1,
RPS13, LCN2, TMEM80, NR1D1, THAP4, PRSS36, FBXO9, HNRPA3, ANAPC16, USP45, LATS2, NRAS, ANLN, VDAC2, EMC6, UBA52, ADAP1, SELENOF, ENOPH1, SRRM2, UQCRC2, TK1, EIF3I, PHLDB2, AQP12B,
GEMIN2, SGK1, TUBA1C, TMEM69, C1RL-AS1, TMED5, IMP4, MRPL15, EIF4G1, CDC42EP4, CEP20, ALPK1, AKR1C2, ATP13A3, PDLIM5, PUF60, AKR1C3, CDC20, ARMC1, NUP153, GLE1, REEP4, NBL1, KIF2A, PSMD12,
PNISR, PPID, TAF9, UBE2G2, TMEM45A, DIPK1A, FAM216A, ARL5B, RGS10, NUDT15, MED19, ABHD10, NOP53, UQCRFS1, NT5DC2, AVPI1, FAF1, DUSP5, FBXO5, ERRFI1, TSR3, TRIM28, LOC728743, BTG3, ISCA2,
PNPLA2, NUP188, BACH1, SINHCAF, CHPT1, SLC36A2, RAD23A, PRR11, KRT10, TIPIN, MRPL4, SPATA13, HS6ST2, PCGF1, PTRH2, RND3, SCRN1, AQP3, GINS4, LOC100506761, MAFB, JUND, EIF1, ACAA2, SELENOI,
DROSHA, NUCKS1, ARF6, PSME2, EIF4A3, TRMT61A, MPZL1, GOLGA7, RPL22, UBE2V2, ATP5F1B, CFAP298, UBE2F, MRM3, ERVH-1, TOMM6, DNAJC1, SMC3, CUL3, URI1, RPL37, SNRPC, COLCA1, MTCH1, NUP155,
UBQLN1, MAPK1, CACNG4, MRPL10, SREK1, SLIRP, SIVA1, AGPAT3, MRPL57, MZT2B, LOC100506469, PSMD8, INHBC, CYP1B1, AIRIM, KAT2A, PTPN2, WDR3, E2F3, CPSF1, LIF, LOC150776, CRTAP, ZKSCAN1, PMPCA,
ZNF445, MRPL36, ENY2, CUTA, SYNCRIP, CXCL1, GSE1, OGFOD2, NPIPA1, GALNT18, SLC43A3, POP7, BPNT2, HMMR, RECQL4, PDS5B, BCL2L12, GNA11, MED30, LGR4, LOX, PPP1R15A, KLK10, CYP26B1, GLYR1,
UBAC1, DNAJB5, AK3L1, RIF1, TGS1, U2AF2, LOC100130987, NANS, RPL38, SON, ZBTB38, METTL5, SURF4, RPS18, RABEP1, CIAO2B, TRIM25, RECQL, IFI30, NUP107, BAZ1B, SET, SNORD124, RPL23AP42, MRPL3,
PRPF38B, CDK5RAP1, LASP1, NDE1, RPE, PDS5A, CENPN, SLC71A3P, HSPA9, YDJC, COQ7, CLASRP, ABLIM1, TIMP3, MRTO4, CDC7, TM9SF4, TUFM, RPL27, IPO11, LCMT1, ZFAS1, LDLR, WFDC2, TMEM95,
CCDC14, MKI67, NXNL1, OXSR1, MRPS27, PTTG1, NEIL3, CMBL, ZNF706, LOC643300, LOC152217, OIP5, HNRNPK, HNRNPF, PCMT1, NCOA3, DICER1, OXA1L, LAPTM4B, BIRC5, DDX18, ZNF106, MXD4, LOC613037, PRDX3,
PDZK1IP1, PARP1, PTBP1, APOC1, RPL35, RPS14, DDX49, ANP32E, PSMD1, DNM2, PUS7, NOB1, LPCAT1, NAV2-AS4, FSTL1, CDK4, HNRNPUL1, HGS, NMD3, PTER, FAS, PSRC1, COX11, CDC27, LSM12,
NSMCE4A, CKS1B, PSME3, KLHDC3, TMED7, LOC440570, CSTF3, TSEN54, PAGR1, SULT1A4, MRPL21, PNO1, GALE, ARL2, OSMR, NSMCE2, MRPL45, NDUFAF6, SPRR1B, DDX21, PGD, TMEM201, PM20D2, PAK2, MFSD2A,
RPSA, RPS28, HNRNPH3, H2AX, MIB1, POLR2J, LRRC59, PSMC2, SEPHS2, HYI, SRSF7, ZMYND8, ADISSP, RNF187, PHF3, H1-10-AS1, POLRMT, KPNA6, NUP35, ELAVL1, PCLAF, MRPS30, ZBTB2, TTC4, STC2,
OLFR684, GSTO1, CDC25B, RNASEH2A, FOXK2, ANKH, GTPBP3, MT-CO1, RNF126, SCD5, MRPL34, RPS4X, MIS18BP1, RPL7L1, CDH1, RBBP7, CCNE2, MBD3, AP2S1, PLK1, ACTL6A, HNRNPA3, SMN2, RRM1, SAA2,
MED1, PSMC4, UBA2, PEX3, S1PR3, PRDX1, TSN, RPP40, RECK, BUB1, NDUFA11, FUS, MTO1, MIR23AHG, SNRPA, APBB2, ARRB2, TLCD4, NMU, HNRNPU, DNAJA3, BLTP2, HCG_1644884, ZNF367, STAG2,
TMEM97, TFAM, CSRP2, ATP2B1, VTA1, VIPR2, GCLC, ZNF665, MRPL30, RBM25, PPP2R2A, BTF3, GNL3, MSX1, CCDC124, LOC402057, CBFB, LOC730107, H2AZ1, MRPL38, PRKDC, ZSCAN4, CDC45, ECT2, BAMBI,
MAFF, CENPA, AURKAIP1, DRAM2, PFN1, PRPS2, SGMS1, CHORDC1, XPOT, HNRNPM, TMEM11, NT5C3A, KRT7, MRPS12, RFC2, COPS3, AK2, CCDC59, CKAP2L, VMP1, LYAR, TRUB2, LRATD2, RPA3, UGT1A1,
RPL18, TMEM161A, YWHAE, RFK, EXT1, CAMLG, MRPS7, CHCHD7, NUDCD1, HACD3, NDUFS1, SPG21, GART, MAML1, ATP5MC3, CKLF, OAZ1, BUB3, MELK, BSG, UBR5, POLD2, MRPS23, HNRNPA2B1, CDCA8,
ELF4, HNRNPA1, ESRRA, PCM1, PGM2, DIP2A, VAC14, ZWILCH, MTIF2, MYBL2, PWP1, MPLKIP, PLCD3, CEBPD, SGTA, SNRPD2, LY6E, PDZD2, EIF2AK2, POLR2K, IFRD1, SECTM1, RPL30, S100A8, PSMG3,
ATL3, SBNO2, KLC1, CES1, CNIH1, EIF3E, MSH3, DUT, SMC2, UBALD2, VPS26A, NCAPG2, SSX2IP, MRPL13, CRKL, DGCR8, DEPDC1B, SRCAP, PALM2AKAP2, RPS16, PLEKHA5, KPNA4, RUMY1, MOXD1, CHAF1B,
RPS12, SERPINB2, SHLD2, HDDC2, SEC23IP, PTGES2, FH, GJC1, PGF, TRMT1, LARP4B, PRKCI, GAS2L3, NUDT19, AKAP1, ASAP1, IFITM6, RMI1, PTGER4, DDOST, NCAPH, CCDC86, HSPBP1, CA9, COIL,
TSPAN4, STAU1, MOB1A, EIF1AX, BZW2, SLC38A1, UBE2T, TATDN1, SUZ12, SMCR5, ATAD2, CCL28, VRK1, RAD1, METTL3, CDC42EP1, VBP1, TMEM248, SRFBP1, DCAF15, SPRYD3, NCAPD2, KIF20A, TFRC, COX4I1,
SDE2, SSR3, HPRT1, TRMT6, MLKL, POLD1, VPS26C, OPHN1, ZNF503, LOC100190986, DDX39A, NPEPL1, YBX1, HNRNPAB, WBP11, HK1, CENPE, WDR45B, ZDHHC6, NFATC2IP, LOC158960, FGFR1, ROCK2, NXT1, DBT,
COA3, FBXO45, TRMT5, TTK, LRR1, ABCF1, AGO2, HDAC2, RAD54L, FKSG49, METTL8, ABCF2, GSR, RABEPK, MT1X, NDUFS4, EIF2S3, DHX36, CCT7, DNAAF5, RAPH1, DBF4, PPP1R11, SDF4, PDE4C,
SPRR2B, TRAPPC9, RRP1B, EEF1A1, BOD1, PPP1R8, AURKA, CKAP5, USP24, FASTKD1, SPTSSA, HEATR1, DDX24, NUP88, MAPK1IP1L, RTRAF, PNRC2, BRD8, SEZ6L2, RASA2, GPAT2, INTS10, GHITM, UBE2B, TYW3,
IDH3B, KIF4A, GADD45GIP1, LOC728026, RBIS, SLC5A3, STOML2, UBE2D2, CDKN3, HAUS1, ELOVL5, AZIN1, NIN, SLC52A2, BEX3, TNS2, RBM42, MAD2L1, SHCBP1, TROAP, HSP90B1, RNF220, UXT, GTF2F1, PRC1,
HSD17B7, MRPL2, CHST6, CCT4, CGGBP1, PBK, MSH2, GAPT, ORC6, SF3A3, ANKS6, RPS9, PAWR, PSMB2, LMAN2, RPP14, ID3, NOLC1, PABPC4, OGFOD1, TRIM47, LSM2, TASOR2, ACTG1, PAICS,
NAP1L1, WDR12, MT-ND6, HAUS2, E2F2, ETF1, EMC8, TMEM147, HIF1A, NARS2, PHYHD1, CDIPT, PRELID1, MAT2B, MRPL14, UBE2I, WDR43, POLE2, RUVBL1, PI3, SMC4, DNAJC11, PSMC5, MAP3K13, IARS1,
SNW1, GRWD1, SLC35B1, EIF4A1, MAGOHB, DDX3X, PUM2, PIGX, KRIT1, CMIP, YME1L1, KRAS, KIF22, SF3B5, DDAH1, MSH6, UBE2L3, CHMP1B, KPNA2, TMED4, BRCA1, PFAS, EPB41L4A-AS1, SLC25A5, PRMT5,
SMS, RPS20, KIF18B, MRPL41, CDCA2, RBMS1, RPL18AP3, UTP6, SMIM7, OSBPL9, MCM5, MAJIN, PRR14, RAE1, ASPH, PTGES3, EXOSC5, TCP1, PDP1, GDA, SNRNP200, TNRC6B, CNOT1, LRRC47, SDCBP,
SLC1A5, RHEB, NPM1, ITPK1, OSER1, MCCC2, MYO3B, TUBG1, ARL5A, KPNB1, EPR1, RPS5, ELOC, BCAT2, ZMYND19, MRGBP, COX15, EMP2, NOP58, RPL13, SLC7A1, HNRNPR, CLN3, CENPW, HBA2,
NHP2, PDE8A, CEP43, VIRMA, EGR1, NABP2, PRRC2C, PSAT1, C6ORF50, GMPS, NCBP1, BDH1, DSN1, COL12A1, PABPN1, LUZP1, PA2G4, GLUD1, LOC100289333, RPS29, ACTB, BBX, NCLN, SFPQ, CFAP20,
EDC4, ZNF354A, RBBP8, CISD1, TIMM50, RRP1, MLLT1, MTHFD2, POLQ, TENT5B, MGME1, TNPO2, RAD23B, DDX27, IFNGR1, RPS10, KIF14, PHKA1, NSUN5, RIMOC1, METTL17, NPM1P22, PSMG1, USP14, PTGES,
EXOSC2, SSRP1, UTP11, ARL17A, SYS1-DBNDD2, PABPC1, COPB2, ZFP36L2, PRPF38A, PHB1, LOC338799, CCAR1, RP13-122B23.3, EIF3C, RANGAP1, SRSF6, CAPN15, MCM8, STK11, CUL1, RARS1, ZFR, DUS2, PYCR1, RFC4,
HEXB, SRXN1, RPS15A, PPP1CC, NUDT17, MAPK8IP2, BABAM1, EHD3, CCDC197, GRPEL1, U2AF1, PSMA2, MRPL35, MAFG, RIOX2, MRPL27, SUMO2, MET, DEXI, ZNF148, RAB32, DNAJC8, DUSP7, PLAUR, ATP5F1C,
FOSL2, DHPS, SLC22A25, CCNA2, SRSF3, TACC3, MCMBP, TMEM170A, SNRPB2, TOMM40, PPM1F, HIPK1, FIRRM, ODC1, CIAPIN1, ZWINT, EFHD2, WDR18, GLRX3, ZC3H15, LSM5, APEX1, IMMT, DNTTIP2, AMPH,
HSPE1, SRSF10, TMEM33, RPN1, TRAF7, MAK16, DHX40, GPAT3, AFG3L2, TPR, CXCL5, COPS6, SHMT2, TIMMDC1, ELF2, PPIE, DUSP1, CDC16, ZNF598, MAST4, SNHG6, PAPOLA, SMC1A, MCAM, RBM17,
NPM1P12, SNHG32, CDC23, SNRPB, NDUFB9, SLC19A1, TPT1, MPDU1, RPF1, REPS1, SWT1, DTL, PKP4, NUFIP2, ITGB3BP, SULT1A1, STARD7, NSD2, TFDP1, DUS1L, PDK4, NME1, RNF167, HACD2, H2-M10.4,
PSMF1, MDC1, HSPA1B, TRIM4, CUL2, GIT1, HGH1, C6orf136, NGDN, ARHGDIA, PRRC2A, SQSTM1, HCFC1, SACK1D, PTMAP7, NUP54, CNOT7, FBXO16, FJX1, EBNA1BP2, COXFA4L3, ELOVL3, RPL5, SIAH2, NOP56,
EHF, C4orf46, GEMIN4, HMGB3P30, CENPK, POM121, PRPF40A, EBAG9, EEF2, BLCAP, CEP55, COTL1, CHCHD2, BOP1, EIF5B, CFAP97, WIPI2, LOC284930, SIRT1, DGKD, MARCHF6, SZRD1, RPLP0, KARS1, NT5C3B,
SRGAP2C, PARN, TMED10, TMX1, TOP2A, EXOSC9, SNHG12, YEATS4, PRKCSH, RRM2, SAR1B, SMNDC1, MACIR, ZNF25, GNPNAT1, HPCAL1, SLC25A6, HADHA, CDCA7L, HELLS, PAXIP1, E2F8, LACTB2, LRP8, SPAG9,
RNF123, PLEC, CBR1, CREBZF, ENTR1, RPL26, LOC728613, AMOTL2, SPC25, CTBP1, NFKBIB, MAOA, SUPV3L1, POLR2G, LOC100507584, HBEGF, LIG1, LY6K, PKMYT1, MTRR, SLX1A, MFHAS1, HOMER3, KNSTRN, LSM7,
HMGB2, MAP2K3, GCSH, TAF6, PTCD3, PPP2R5C, NAE1, NCAPH2, SMIM15, DLST, USP36, HYLS1, KLF6, PRELID3B, ZNF410, PIGU, QNG1, PMS1, VIM, HNRNPA0, SLC25A36, CDK7, PAIP1, SLC25A32, ACVR1B,
HPS3, LARS1, RTN4IP1, MLH1, SRPK1, ATAD3B, MCM3, DHX9, RAD17, AHCY, RNF8, LRRC58, SRRT, MAIP1, ADRB2, SESTD1, MXD1, CDR2, CCT5, MRPS16, HSPH1, TNFAIP2, LOC442290, ZNF783, ADCK2,
ASMTL-AS1, S100A9, NEMP2, PSMD11, TMEM259, GTPBP4, CTPS1, CSF1, PDSS1, MTREX, ADCY3, NBN, DANCR, LUC7L3, PARK7, NUTF2, NAA50, TXN, ASPM, PAIP2, ATF3, RPS6KA1, RACK1, TPM4, TRIB1,
MRPL12, SLCO4A1, UBE2J2, DAXX, MCM4, COASY, CENPM, MCM7, TUBB4B, FTL, PKD1, CCDC51, GATM, RPS24, IL6, C1QBP, MPHOSPH6, PDF, TRIP13, SLBP, LTV1, RAB2A, MARVELD1, FANCL, ZNF395,
GSTM1, LOC595101, NUF2, PSMB3, DMWD, HNRNPD, GLUD2, CHAF1A, AK4, GFM1, XPO6, NDC80, DDX47, TBC1D4, GOT1, CHD4, PSMA3, PRPF8, NSUN2, IPO5, TNFAIP3, MYH10, DPM1, LOXL4, CCNF,
KIF20B, BUB1B, INIP, EIF3B, CDK11A, ADI1, BBLN, GAPVD1, AMD1, VCP, ERI2, ATAD3A, RAP2A, PATL1, PNN, MRPS31, RABL6, SRSF2, CNOT9, DEK, SDHA, CLTC, SNX32, MCRIP2, MMGT1,
DBN1, SMC6, TYMS, EBPL, DDX56, BICRA, PFN2, CCT8, PGP, ILF2, MICB, NIF3L1, MT1E, RRS1, PSMB1, HAUS6, EIF3CL, PXDC1, PSMB7, IMPDH2, ATP6V1C1, GID8, FRAT2, NFS1, SLC34A3,
RMI2, IRF3, C2orf69, ZNF593, HES7, SKA2, MYO19, MRPL37, COX7C, SCO1, THUMPD1, ATG3, IFT25, CPOX, OGDH, SGPP2, DIAPH3, JMJD6, CLPTM1, GEMIN6, DDX19B, RNASEH1, FOS, PXYLP1, FBXO32,
ASXL1, XPO1, SMARCA4, PKN2, ATP5PB, LOC100505937, ACAD9, UBE2G1, QRSL1, KIF2C, LCLAT1, PPIF, SLC25A13, PPP6R1, RSL1D1, PNPT1, HSPA1A, HMGN2, RYBP, NUP85, ERVH-6, MBD4, CCDC154, WTAP, AGAP1,
GINS1, ECH1, POLDIP2, ZMPSTE24, PTMA, DAPP1, MTFP1, PFDN4, WHAMMP2, CIZ1, MASTL, EXOSC8, NOL8, CNBP, SBDSP1, SUGP2, MRFAP1, TAOK1, ANP32B, GNAI3, KRTAP3-1, CDV3, CAVIN2, RFC3, PRKAG2,
CCNB1IP1, DTX2P1-UPK3BP1-PMS2P11, H2BW4P, MYC, LOC339047, RPL21P16, ALKBH5, VARS1, ALDH1A3, UBALD1, NCAPG, PARPBP, UBR7, H1-10, NFIB, SOD2, LRRC61, RHOBTB3, CUTC, HMCES, TSR1, TCL6, JPH1, DNAJC9, PHF10,
PITX1, NONO, UBE2M, KCTD5, SLC6A6, MT-CO3, LEF1, FBXL16, GLRX5, NDRG1, ABI2, RBM27, NDUFAF4, NOP16, RNPS1, IGF2BP2, SLC52A3, RFX2, RPS7, MTPAP, NCOA7, NAMPT, CPSF2, WWC1, TRIM65,
RNF114, UBB, SGO2, MED25, ALG3, HDGF, GGCT, GTPBP10, PSIP1, DPH5, NUDT21, EZR, SPRR3, KLHL5, FOXP1, SLC38A2, ALDH3A2, TIMM44, ARHGAP39, DDX19A, GPR27, PPP4C, DNMT1, STMN1, PTK2B,
RAB8A, NUDT5, DYRK1A, LMNB1, SAR1A, YTHDF1, POLE, TCERG1, VNN1, UPP1, DIAPH1, LOC440354, NUP43, RTF2, PUM3, CACYBP, LSM14A, RPS6, MTF2, LOC100101267, ACAT2, HDAC3, MACROH2A1, MED16, RPL19,
CABLES1, CDT1, ZFP36L1, CYC1, GOT2, SKP2, BUD23, LOC728554, CSNK1G3, MAG, PMS2P3, COPRS, MIR21, MTMR4, IRX2, MZT1, LOC729599, IFNGR2, RANBP9, GYG1, PPP2R2D, CSE1L, UBC, BOLA2B, RXRA,
GTF3C4, ARHGAP45, LOC493754, FANCI, PIK3R4, MON1B, AMPD2, IRAK1, MRPS5, DNAJB1, SRSF1, SAFB, GRK6, PCNA, AHSA1, PID1, SAP30, QKI, GRN, RNF122, ARL6IP1, TNIP1, TCEA1, AFAP1L1, UGCG,
MALSU1, SDF2L1, HNRNPL, NETO2, SLC25A19, LOC729680, PDCD10, SUV39H2, NELFCD, SSBP4, RAD51, WDR77, AKT1S1, HSPD1, OCIAD1, DTWD2, TARDBP, OPA1, KYNU, MSLN, PEF1, RAP2B, PRPF4, CCN1, CD82,
VDAC3, SERP1, MLF1, INTS11, RNF4, MTUS1, RGMA, CHTF18, RBBP6, LRRC14, MIS18A, NUP93, RPL9, ERI1, HINT1, EEF1D, RBMX, MRPL39, ASCC1, EPAS1, TRAM1L1, TUBA1B, SNX5, ORC3, DNAJC2,
WAPL, ADRM1, SPAG5, FKBP4, AP1M1, PTTG3P, NFIC, SASS6, MTX2, NSRP1, AGPAT5, GCH1, RPA2, SRSF4, LOC100507625, CAV1, LOC643749, SDC4, EARS2, GTSE1, DGUOK, AJUBA, NLN, INHBA, CBX3,
RBBP4, CDK6, PVR, WDR4, UTP4, MRPL18, DPYSL2, NOSIP, MAGOH, NUP37, WASHC2C, YY1, MFF, RPS19, PRPF31, MYBL1, ZC3H18, ABCE1, TMEM243, SNRPD1, NRM, C19orf48P, COX6C, METTL2A, RPS3,
MEST, BRMS1, NFKBIA, CLUH, USP34, PSPC1, CCNB1, DKFZP547E087, SF3A2, TEX10, JAK1, KHDRBS1, VPS35, PDLIM1, ATF7IP, TOMM5, COX10, LYRM7, DLGAP5, RPL26L1, G3BP1, F12, DNAJB11, ANAPC1, PDZD8,
ZNF652, ITGA2, GSK3A, AATF, CARMIL2, MRPS9, ZNF207, TEAD4, CDCA3, AHCYL1, SEPHS1, PSMD4, LOC100505633, RFC1, ASS1, AKR1C1, SPNS1, TIMM23, CDK1, UCK2, WDR5, PHTF2, ISG20L2, SDHAP1, CCN2,
UTP18, MARCKS, MYO1B, PPIH, GADD45B, EIF5A, BMAL2, MARCHF5, H2AZ2, IER2, MEAF6, RPS23, PTDSS1, LYPLA1, CD27, USP16, RPL14, FUCA2, ZC3H14, TNS1, ODF2, CKS2, NDUFA10, CMTM4, TUBB,
KLF5, EIF3G, POLR3K, SOX2, NR2F6, NASP, RNF19B, RAB40C, LOC399491, LOC388796, RPL10A, IRS2, OSBPL2, POLR2C, PPT1, SAPCD2, THAP7, PLK4, YRDC, CCNH, NEK2, RANBP3, TTF2, OLA1, PHACTR2,
IGHD, FOXN2, UBE2C, CENPF, TIAL1, L3HYPDH, DDX50, FYTTD1, SEC61A1, MAU2, DYNC2I2, MSL1, CHD1, HNRNPC, NUCLEOLIN, AZGP1, SRSF11, TNFRSF10A, SLC25A11, LRRC40, FARSA, AURKB, LIMD1, STAT3, TBP,
GTF2H2C_2, DAZAP1, EFTUD2, ACADM, RAD50, RAD51C, PPP1R15B, LGALSL, INO80E, METRNL, GOLPH3, TM9SF3, TEX30, HSP90AA1, KIF23, DLD, UTP15, ATRIP, CDCP1, GINS2, PLXND1, RBL2, LRPPRC, NSA2, TMEM205,
CENPB, SAE1, TPRKB, ITPRIP, EMG1, CSNK2B, H4C3, EIF3A, MRPL58, CYRIB, SRP19, PLPBP, TOPBP1, RIOX1, HSP90AB1, ALYREF, RB1CC1, PSME3IP1, PLPP2, OXCT1, FOXQ1, C9orf40, TEAD1, F8A3, EIF4B,
POLR2E, GULP1, KRT10-AS1, NOL10, LOC149478, ZC3H12A, MRPL22, KIF3B, DMAC1, DCAF13, PPAT, CHERP, IST1, ZC3H4, GPRIN2, EIF5, FOXM1, COLGALT1, CWC27, MRPS18B, GPD2, MTDH, ABL1, TMEM150B, WFDC21P,
TAF15, CCND3, TXNDC12, GTF2H3, DKC1, NUSAP1, GPBP1L1, KIF11, SNAP29, ERAL1, MCM10, PCBP2, SOD1, ATP5PO, SNORA64, NUDCD2, RAB31, U2SURP, M6PR, ZRANB2, IFRD2, NIP7, COQ9, RBM22, D21S2088E,
RABGGTB, UNC93B1, RAB34, EIF4H, ILF3, ID1, THAP11, HNRNPA1P10, DNAJC21, UBE2J1, RPL39, DNAJC5, ZCCHC14, PRMT1, CPD, YTHDF2, CCDC47, HNRNPH1, TRA2B, TMEM177, GPR160, PPP2R5E, WASHC2A, NFRKB, ATP6V0B,
PPIA, SIAH1, NOP14, MRPS22, HIGD2A, DNPEP, SEC62, SMURF2, USP31, ARIH2, ZNF830, SAA4, NDUFS6, ATCAY, FEN1, LAP3, SFRP1, XRCC5, USP10, UQCRH, SORD, DARS1, TRIM16, VIPR1, UBE2S,
TNPO1, CCT6A, POLR2I, NUDC, YIPF5, YWHAB, PIH1D1, TRMT10C, MRPS6, LSG1, TAF1D, MT1G, RAC1, BRD7, XRCC4, CMC2, ENO1, HJURP, MAFK, ELOF1, IPO9, GMNN, NADK2, LOC642558, UROD,
PARL, ME2, ITGAE, ZC3HAV1L, DNAH3, DNER, CWF19L1, NTMT1, PSMD3, NQO1, PHIP, CAVIN1, TCF3, CMSS1, JUN, DDX11, CSNK2A2, REL, CENPH, DNASE2, PPP2CA, LRRC8D, BAG3, CCNE1
